Organism: Homo sapiens
Source: Harmonizome dataset LINCS L1000 CMAP Signatures of Differentially Expressed Genes for Small Molecules
Set type: small molecule perturbation
Association: gene-small molecule associations by differential expression of gene following small molecule perturbation
Measurement: gene expression by L1000 assay

Increased expression (74):
KDM3A, DHCR24, ALDOC, MAF, NNMT, FADS1, ETFB, ST3GAL5, CCNG2, FOXO4, TSPAN13, RARRES2, ITM2C, OLFML3, SCD, ABCC3, CHRDL1, FTH1, GOLGA8A, SERPINF1, MAGED1, MAGED2, BEX4, BNIP3L, SSPN,
PBXIP1, HPGD, SAT1, FCGBP, IRS2, FCGRT, TIMP3, ABCG1, KDM5B, LDLR, TPP1, C3, ACKR3, MXRA5, TMEM59, LGALS8, PRKCQ, LUM, ORAI3, FAM8A1, SALL2, BTG2, KIZ, YPEL5, GBP2,
NIPSNAP1, BEX3, ADGRG2, SULF1, 1060P11.3, LMO3, CHI3L1, NUPR1, TCEAL9, KLHL24, HBP1, SOX4, TSC22D3, PNRC1, DDIT4, SULT1A1, SELENOP, TST, CTSF, H2AC6, HSPB8, PIK3IP1, SOD2, B3GNT1

Decreased expression (73):
UCK2, CEP55, HMGA1, PLK1, NAV3, BZW2, MELK, FABP5, CRYBG1, LMNB1, SPATS2L, RCC1, SERPINE2, PCNA, NIBAN1, PHLDA1, PUM3, AURKB, CTNNAL1, USP1, MYB, MCM7, DTL, TUBB3, PLA2G2A,
RRM2, DBF4, TPX2, POLR3G, CDK1, ZWINT, GINS2, CCNA2, FEN1, CBR3, MCM4, RGS4, APOBEC3B, MCM3, FOSL1, CTPS1, SHCBP1, SRM, ASF1B, BOP1, MYBL1, CENPU, EFHD1, POLR1E, FABP7,
CLDN3, PLAC8, CCND1, RFC3, CDCA4, RANBP1, PUS7, GAL, LTF, LMNB2, MCM6, SOAT1, EZH2, CALML5, TUBB4B, MCM5, CAV1, SPP1, PPIF, EIF5A, UBE2E3, KRT14, CYP1B1

Set: BRD-K46056750_AZD-7762_MDAMB231_24_h_1.11_um
